Gene set: GSE233679 12 V 9 NICOTINAMIDE HUMAN
Species: Homo sapiens
Database: Enrichr library RummaGEO DrugPerturbations 2025
Study: GSE233679
Set type: genes differentially expressed after treatment with a drug or compound
Resource: https://rummageo.com/

Up-regulated or higher (419):
ABI3BP, ABLIM3, ACSM4, ACTG2, ADA2, ADAMTS1, ADAR, ADGRL3, AGRN, AK4, ALCAM, ALDH1A1, ANGPTL1, ANKFY1, ANXA1, ANXA10, AOX1, APOL1, APOL2, APOL3, APOL6, AREG, ARHGEF26, ARL6IP6, ARRDC3,
AS3MT, ATL1, ATP10A, ATP1A4, B2M, BACE2, BATF2, BEX2, BIRC3, BSPRY, BTN3A2, BTN3A3, BTRC, C1orf115, C1QTNF1, C1R, C1S, C3, C6orf62, CADM3, CAMK2D, CAPN5, CARD16, CASP1, CASP7,
CBX6, CCBE1, CCL5, CCNJ, CD164, CD200, CD274, CD44, CD55, CD68, CDC25B, CEBPZ, CFB, CHCHD3, CHKB, CHMP5, CHST7, CIBAR2, CKAP4, CLDN1, CLDN11, CMAS, CMPK2, CMTR1, CNGA4,
COL4A6, COL8A1, COPS8, CRISPLD2, CSF1, CTRC, CTSC, CTSL, CUL4B, CXCL1, CXCL10, CXCL3, CXCL5, CXCL8, CYGB, DCBLD2, DCLK1, DCN, DDX60, DDX60L, DHRS9, DHX58, DIO2, DIRAS3, DNAJA1,
DNER, DNTTIP2, DRAM2, DSG2, DTX3L, DUSP5, EIF2AK2, ELMO3, ELOF1, ENDOD1, EPAS1, EPGN, EPSTI1, ERAP1, ERAP2, ERC1, ETFB, ETV7, F3, FAM120C, FEM1C, FKBP5, FMR1, FOSL2, FOXD4L1,
FOXQ1, FTH1, FXYD5, GADD45A, GBP1, GBP2, GBP4, GCC1, GCNT1, GGACT, GGT5, GHDC, GMPR, GNG11, GOLM1, GRINA, H1-0, H1-10, HEG1, HELZ2, HERC6, HES4, HEXB, HIF1A, HLA-A,
HLA-B, HLA-C, HLA-E, HLA-F, HMGN4, HMMR, HRH2, ICAM1, IFI16, IFI27L1, IFI35, IFI44, IFI44L, IFIH1, IFIT1, IFIT2, IFIT3, IFIT5, IFITM1, IFITM2, IFITM3, IGFBP4, IGFBP6, IGSF9, IL15RA,
IL18R1, IL1R1, IL1RAP, IL32, IL33, IL33R, IL4R, INSYN2B, IRAK2, IRAK3, IRF7, IRF9, IRS2, ISG15, ITFG1, ITGA5, ITM2B, ITPKC, ITPRIP, ITSN1, JAG1, KDR, KIF21A, KLF2, KLF4,
LAMA4, LAMC2, LAMP1, LAMP3, LAP3, LGALS3BP, LGALS9, LGMN, LIF, LOC102724428, LOXL3, LY6E, MAOA, MARCHF10, MASTL, MATN2, MCAM, MCL1, MCMBP, MDK, MEIS2, MELTF, METAP2, MGST1, MOB3C,
MPPE1, MPZL1, MT1M, MTCL1, MX2, MYD88, MYT1, NCOA7, NCSTN, NDUFAB1, NEBL, NFE2L3, NFKBIA, NFKBIZ, NLRC5, NMI, NOMO2, NPPC, NQO1, NRCAM, NT5E, NTN4, NUDC, OAS1, OAS2,
OAS3, OASL, OGFR, ORC3, OTUD5, P2RX2, P3H3, PARP10, PARP12, PARP14, PARP9, PDCD1LG2, PDE10A, PDE3A, PDE4DIP, PFN2, PHF11, PHLPP1, PI16, PLAAT4, PLAT, PLEKHA4, PLSCR1, PM20D1, PMAIP1,
PML, PMP22, PNKD, PNPT1, POLR2K, PON2, PPCS, PPM1K, PRDX4, PRG2, PSG2, PSMA6, PSMB8, PSMB9, PSME1, PSME2, PTCD3, PTGES, PTK2B, PTN, PTX3, RAB27B, RAX2, RBCK1, REC8,
RFC3, RGS18, RGS2, RHOB, RIGI, RNF114, RNF149, RNF213, RNF31, RORC, S100A6, SACK1H, SAMD9, SAMD9L, SAMHD1, SART3, SCARB2, SCG2, SCO2, SEC14L2, SEC14L3, SEMA3A, SEMA3F, SEMA4B, SERPINA1,
SERPINB9, SERPING1, SH3RF3, SHFL, SHISA5, SLC12A1, SLC12A7, SLC15A3, SLC15A4, SLC25A28, SLC25A37, SLC26A2, SLC30A1, SLC7A2, SLCO2A1, SLFN5, SLTM, SNAI2, SNRPF, SOAT1, SOX21, SP100, SPATS2L, SPINK1, SRGAP2,
SRGN, SRPX2, ST18, STAT1, STAT2, STAT6, STOM, SUMO2, SUSD6, SYPL1, TADA2B, TAPBP, TCEAL4, TDRD7, TENT5A, TFPI2, TGFBR2, TGFBR3, TGM2, THBD, THBS3, TIMP1, TIMP2, TIPARP, TLR3,
TLR4, TM2D2, TM9SF1, TMEM164, TMEM245, TMEM25, TMEM62, TMTC1, TNFAIP3, TNFRSF1A, TNFRSF21, TNFSF4, TNIP1, TRAM2, TRANK1, TRIM14, TRIM21, TRIM22, TRIM25, TRIM38, TRIM5, TRIM6-TRIM34, TRIM69, TRNP1, TSPAN3,
TXNIP, TXNRD1, UBA7, UBE2L6, UBN1, UNC93B1, UPP1, USP18, VSTM2L, WARS1, WDHD1, WDR45B, XAF1, ZC3HAV1, ZFYVE26, ZNF185, ZNF320, ZNF431, ZNFX1

Down-regulated or lower (338):
AARS1, ACACA, ACLY, ACO1, ACTA2, ACTN1, ADAM12, ADAM19, ADAMTS12, AEBP1, AFAP1, AGAP1, AHCY, ALDH1L2, AMIGO2, APCDD1, APCDD1L, APELA, ARB2A, ARHGAP22, ARID5B, ARMCX6, ATF7IP2, ATP13A2, ATP8B1,
ATPSCKMT, BCAT1, BDH1, BGN, BHLHE40, BICC1, BLTP2, BNIP3L, C1D, CALD1, CAMK2G, CARD8, CAVIN2, CCNG1, CCNL2, CDH6, CDK2AP2, CDKN2B, CERK, CFAP99, CFHR2, CHD3, CILK1, CILP, CIROP,
CLIP4, CLMN, CLN8, CLPB, CLSTN2, CNIH3, CNKSR3, CNTNAP3, COL11A1, COL4A1, COL4A2, COL5A1, COL8A2, CPNE2, CXADR, DACT1, DBNDD1, DCLK2, DCTN1, DDB1, DHCR24, DHCR7, DMD, DNAJB6, DNAJC21,
DPP9, DPYSL3, DRC1, ECSIT, EDIL3, EDN1, EEF1G, EEF2, EGFR, EHBP1, EIF4B, EIF4G2, EIF5, EMILIN1, EPHB6, ERVV-2, EXTL1, FADS2, FAM168B, FAM171A1, FAM177A1, FARP1, FASN, FBLIM1, FBLN5,
FBXW5, FDPS, FIBIN, FLNA, FN1, FNBP1L, FRMD4A, GABARAPL1, GAS6, GDF11, GDNF, GJA5, GLMN, GNAS, GPC1, GPN2, GRAP, GSN, GUCY1A2, H3C7, H6PD, HBEGF, HDLBP, HERPUD1, HHIP,
HIPK4, HMCN1, HNRNPA0, HSD17B4, HSPA5, HSPB7, HYOU1, IDH1, IFNAR1, IFT172, IGF1R, IGF2BP3, IGIP, ILK, INSIG1, ITGA11, ITGA4, ITGAD, ITGAV, ITGB1, ITGB5, ITGBL1, JUP, KANTR, KCTD20,
KCTD7, KIF1C, KIT, KRT18, KRT19, LDB2, LIMK1, LMBR1, LMO7, LMOD1, LOC102724560, LRP8, LRRC17, LRRC20, LTBP3, LUC7L2, LYRM7, LZTS1, MAP1B, MAP3K7CL, MAPKAP1, MEX3B, MGLL, MICAL2, MIMS2,
MMP14, MMP2, MMRN2, MNX1, MPST, MRC2, MSRB3, MTA1, MTAP, MTCL2, MTFR1, MUSK, MVD, MVK, MYH10, MYH9, MYO1E, NATD1, NBAS, NBPF1, NDST1, NES, NEXN, NF2, NIN,
NPIPB5, NT5DC2, NTM, NUPR1, NXN, OLFML3, OR10G4, OR6C4, ORAI2, ORAI3, OSBPL10, PABPC4, PALLD, PBXIP1, PCDH10, PCDHGA4, PCDHGA6, PCDHGB4, PCDHGB7, PCOLCE, PCYT1A, PDGFRB, PDIA4, PEA15, PHGDH,
PICALM, PIDD1, PLAGL1, PLIN1, PLXDC2, PM20D1, POSTN, PPFIA1, PPIA, PRB2, PRDM12, PRKAR2A, PRKD2, PRRX1, PSMD2, PSPH, PTGIS, PTK2, PTPN13, PVR, PXDN, RASA3, RBPMS2, RDH11, RFLNB,
RGS3, RHOQ, RNF138, RNF150, ROGDI, RPL5, RPS19BP1, RPS8, RSU1, SC5D, SCARA3, SCD, SCUBE3, SEMA5A, SEMA7A, SEPTIN11, SERPINA5, SERPINH1, SETD7, SFRP4, SH3PXD2A, SHMT2, SLC1A4, SLC25A1, SLC25A21,
SLC25A6, SLC35F2, SLC4A3, SLC7A1, SMURF2, SND1, SNX5, SOAT2, SORT1, SPARC, SPECC1, SPOCK1, SPPL2A, SPRING1, SQLE, SREBF2, ST6GAL2, STARD5, STK38L, SULT2B1, SWAP70, SYNPO, TAGLN, TEAD2, TEAD3,
TENM2, THOC5, TIMP3, TMC3, TMEM168, TMX3, TNFRSF10D, TNNI3, TP53I3, TRAK1, TRAK2, TSC1, TSHZ3, TSPAN5, TTC3, TUBA1A, UACA, UBE4B, UGGT1, UNC5B, USP34, VCAN, VCL, VEGFB, VSIG8,
WBP2, WNT2B, WNT8B, XPOT, ZBED1, ZC3H7A, ZMYM6, ZNF106, ZNF428, ZNF618, ZNF641, ZNF703, ZYX
